CAMK2D knockdown 96h HT29
Homo sapiens, Enrichr library L1000 Kinase and GPCR Perturbations

Set type: genes differentially expressed after knockdown, knockout, mutation or overexpression of the named gene
Resource: https://clue.io/

Up-regulated or higher (300):
ABCA7, ACAD10, ACAP2, ACAT1, ACTR10, ACTR5, ADAM22, AFM, AGAP2, AHSA1, AKAP3, ALOX12B, ANKRD7, ANKS1A, ANXA6, APOL5, AQR, ARHGAP45, ARL3, ASTE1, ASTN1, ATF5, ATG2B, ATP10B, ATP2B1,
ATP5PF, ATP7A, ATXN3, AVPI1, B4GALT7, BCAS1, BET1L, BLK, BRD4, BRMS1, BTG4, BTNL3, C14orf93, C3orf36, CAB39L, CACNB4, CAP1, CAPN5, CAPN6, CBLIF, CCDC25, CCDC33, CCND2, CFAP74, CFP,
CGRRF1, CHTOP, CLK2, CLTA, CNP, CPEB3, CRCP, CRYBG2, CSNK2A1, CTNND2, CUL5, CYBC1, CYLC2, CYP2R1, CYRIB, CYTH4, DDX17, DDX23, DEAF1, DEF8, DHRS7B, DIABLO, DPP8, DVL2, DYNLT3,
DYRK2, EID1, ENO1, EPPIN, ERBIN, ERLIN2, ETV3, EXOSC5, FAM168B, FAM174B, FCAR, FER1L4, FGF22, FLJ20712, FTSJ1, GABARAPL3, GAD1, GALR1, GALT, GAN, GAPDH, GGPS1, GGT5, GLB1L2, GMPPA,
GNAI1, GPR17, GPR171, GPR6, GPT, GRAMD1C, GTPBP4, GYPE, H3C6, HARS1, HARS2, HEPH, HLX, HMG20A, HPGD, IFNA10, IFT20, IFT56, IL19, IL1RAPL1, IL9, ING4, INPPL1, IPO4, ITIH5,
KAT6B, KCND1, KCNE2, KCNG2, KCNJ5, KDM4B, KDM4D, KHNYN, KIF5C, KIR2DL1, KRTAP5-9, LAMA2, LAPTM4A, LCOR, LDHC, LHCGR, LMCD1, LMF1, LPA, LSM12, LUZP1, LZTS1, MAP2, MAP2K5, MAPKAPK5-AS1,
MARCHF3, MARCKS, MARF1, MAT1A, MCOLN3, MDM2, MED7, MMP17, MMP26, MOCS1, MPRIP, MRM1, MRPL48, MSH3, MYCL, MYO1C, MYRIP, NADK, NCS1, NDST3, NEIL1, NGFR, NMI, NOX3, NR2F6,
NUP37, NYX, ORM1, OSBPL9, P3H1, PBX2, PCSK2, PDXK, PFAS, PHACTR4, PIM2, PIN4, PKD1L1-AS1, PKN2, PLD2, PLEC, POP1, PPCS, PPFIBP2, PPP4R2, PRCP, PRM2, PRO2012, PRPF3, PRSS12,
PTMA, QKI, RAB2A, RAP1GAP, RASAL1, REG1B, RGS9, RHOBTB2, RIF1, RIPOR1, RNF13, RNF146, RNF8, RPL23A, RPS16, RPS2, RPS20, RRH, RRP8, S100A5, S100G, SAP30L-AS1, SEC24D, SEPTIN2, SERPINA4,
SHARPIN, SIGMAR1, SKAP2, SLC11A1, SLC16A10, SLC2A4, SLC31A1, SLC6A5, SLC9A5, SMCP, SNIP1, SNX2, SNX3, SOAT2, SOX30, SP110, SPR, SPTBN1, SRSF8, SSX3, ST3GAL5, STAM2, STK10, SYNJ2, TAAR2,
TAC3, TAF4, TAF9, TAPBP, TAS2R16, TEAD4, TEDAR, TEX10, TKFC, TMED9, TMEM238L, TMEM51, TMOD2, TMOD3, TNP1, TPT1, TPT1P8, TRIM62, TRIT1, TUBB1, TUBG2, TWNK, TYW2, U2AF1, UBE2W,
UBXN6, USP25, USP29, USP47, VPS37B, VSTM4, WDCP, WNT4, WTAP, XKR8, XRCC4, YAF2, YIF1B, ZBTB6, ZFAND6, ZFP36L1, ZKSCAN1, ZNF225, ZNF277, ZNF287, ZNF701, ZNF75D, ZSCAN32, ZSCAN9, ZZEF1

Down-regulated or lower (300):
INPP5E, ATP6V0D1, FOXD2, PSMB5, SNTG2, USP46, NELL2, WSCD1, RGS3, PDGFB, KLRK1, HES2, ARR3, CD58, PCDHA5, RAB32, PSG9, IL5RA, SCAMP4, LTA, CDH6, KRT16, MT1HL1, AVPR1B, PXN,
ADIPOR2, DHX34, CA8, HTR6, GZMA, SUZ12, TAF7L, MELTF, ZBED4, SERPIND1, ZSWIM1, RBM15B, MAGEB4, OR3A2, H2AZ1, GRIP1, FAABTP, MMP24, CHRNA9, CARD9, ADRA2B, STX3, CTNNA3, TLR6, ZFP37,
TNFSF12, SNAPC4, ARHGEF5, TM2D1, CYP2A7P1, RBM12B, CROCCP2, AVPR2, NRCAM, HTR3B, EXD3, NME6, COXFA4, SLC12A4, CDC5L, ELP5, IGHG1, LBX1, NEDD4L, KLK14, TBR1, TMEM231, LMF2, TINF2, TTLL12,
PARN, STK25, ALDOAP2, MRPL44, ERC2-IT1, IFNA6, NEU2, ANKRD34C, NEUROD4, CSF3, SNX29, PCDHB1, IL3, AVIL, POLR2J4, ZNF771, SERTAD2, DCLRE1B, KRT84, KRT15, ZKSCAN5, APBB1, CHRD, MYL12A, F2RL3,
SMYD5, SLC7A10, RCE1, KIFC3, LOC100130331, THRA, PRR14, NSD2, HEXA, HIVEP1, EGOT, CLEC4M, ADRB1, GIPR, SPART, MBD3, MEX3D, TUBGCP4, CD180, YES1, LINC01565, DLEC1, MTMR9, JAG1, ZW10,
SLC26A4, DAB1, LOC100128640, ACYP1, MS4A2, PHF20, ADGRG1, PPP6R2, BHLHE41, NUP160, ZNF688, YWHAQ, GAST, AMELY, TMEM115, SEC14L1, GNAI3, MTNR1B, MTMR8, PPP1R26, ABCB4, HACL2, GALR3, POPDC2, RAB3GAP1,
AGER, MPP3, ZNF460, IL36A, EPHA5, USP13, HCFC1, GADD45GIP1, REXO4, SCRG1, SGSH, SBF1, IFNA17, VPS4B, SNRPA1, FOXA1, RPA2, SGSM3, RPL19, MT1G, ABHD18, ESRRB, ABO, OS9, C8A,
DLX4, ACTMAP, CNNM4, PNLIP, IRS4, MFGE8, CABP2, SOX14, MYEF2, SGK2, MAD2L1, SLC38A12, CCN1, GNB1L, TLE2, TRPC3, DCHS2, LHFPL6, LOC100288594, ADCY1, CTDSP2, PAX1, HADH, MOB3B, NDUFB2,
IL33R, PART1, NEUROG3, GABPB1-IT1, GTSE1, TMEM151B, FGF7, ESYT1, NPAS2, KCNAB3, RASA3, TBC1D12, HLA-DOB, SPSB3, RHBDD3, MAST4, TNNI3K, DERA, FOXL1, CCDC134, DNAAF8, STAT5A, GTF2A1, TLE1, POLR2L,
PDX1, NPY2R, SLC67A2, YIPF5, RAB5B, BABAM1, KRT31, MRM2, CDCA3, MADD, HOXC8, LOC145678, OCLM, GPR27, CSNK1G1, ADAMTSL2, LINC01587, SNHG20, KIR3DX1, ADRM1, GRIN2C, SCAND2P, KLF15, TLX1, PRPSAP1,
ZCCHC4, DENND4B, MASP1, COPS7B, DLGAP1, OSGEP, BACE1, SMYD2, GRIK1, FUBP3, CTDP1, SNCB, RRN3, FXR1, DMAC2, SMAD6, PLCD1, GPR68, HNRNPH1, BIN3-IT1, TBX2, TFDP3, FEM1B, FAM131B, CEP250,
PCDHB3, CROCC, JPT2, PCGF1, TAPBPL, GFER, GFOD3P, DDR1-DT, CD3G, KANSL3, CORIN, NDUFA7, ZNRF4, TMEM9B, TRIP13, IL15, TEX13B, ADPRH, SCAMP1, HGH1, BFSP1, SREK1IP1, CRYGC, LMAN2L, HOXD9
